Organism: Homo sapiens
Source: Enrichr library RNAseq Automatic GEO Signatures Human
Set type: genes differentially expressed between conditions of a GEO RNA-seq study

Up-regulated or higher (250):
AARS1, ABCC4, ABHD2, ACAP2, ACTG1, AEN, AIG1, ALCAM, ALDH1A3, ALDH3A2, ALPK1, ANKH, ANKHD1, ANKRA2, AP2B1, APBB2, APMAP, ARF1, ARFGAP3, ARHGAP26, ARHGAP44, ARHGEF2, ATF3, ATF4, ATF6,
ATF7, ATP8B1, B4GALT1, BACH1, BEX2, BEX4, BTG2, BTN3A1, C19orf48P, CAMK2D, CAPN5, CBX4, CCPG1, CD55, CD99, CDK6, CDKN1A, CEBPB, CEBPG, CEP85L, CHST3, CLDN12, CLDN7, CLGN, COL16A1,
CPEB4, CREBRF, CTBS, CUL7, DDIT3, DDIT4, DIXDC1, DMGDH, DNAJB9, DNAJC10, EDA, EEIG1, EFNA5, EIF1, EIF4A2, ELOVL5, ELOVL7, EMD, EML2, ENC1, EPB41L5, ERN1, ERO1B, ERRFI1, ESRP1,
ESYT1, FAM174B, FAM43A, FBXL5, FBXO42, FSIP1, FTH1, FYRD1, GADD45A, GALNT7, GARS1, GCLM, GDF15, GFPT1, GLUD1, GLYATL2, GNL3, GOLGA2, GOT1, GSN, GTF2IRD1, GTPBP2, H1-0, HBEGF, HEBP2,
HECA, HERC5, HERPUD1, HES6, HLA-E, HOMER2, HSPA13, HSPA5, HYOU1, ICA1L, IDH1, IFRD1, IL1R1, IL6R, IRF2BP2, IRS2, ISCU, ITGA6, JMY, KCNMA1, KCTD9, KDM7A, KIAA0040, KLK2, LAMC1,
LARP6, LIMCH1, LMAN1, LPAR3, MAP1LC3B, MAP7D1, MAPK6, MBOAT2, MCFD2, MIA2, MICALL1, MKNK2, MOCOS, MT1F, MT1G, MT2A, MTHFD2, NATD1, NBPF1, NCKAP1, NEBL, NFE2L1, NIBAN1, NKX3-1, NR1D2,
NUCB2, NUPR1, OPTN, OTUD1, P4HA2, PACSIN2, PCCA, PCDH1, PCGF5, PCK2, PDE10A, PEA15, PFKFB2, PHF1, PHLDA3, PLA2G12A, POPDC1, PPM1L, PRKCA, PSMD8, PTPDC1, PTPRJ, PTPRM, PYGB, RAB24,
RAB39B, RAB3B, RAB3IP, RALGPS2, RAPH1, RASSF3, RB1CC1, RBCK1, RBM24, RGS3, RHOU, RNF187, RNF19B, RNF41, RPS6KA2, RRAGD, SAMD8, SARS1, SAT1, SEC11C, SEC24D, SEL1L, SEL1L3, SESN2, SGTB,
SH3PXD2A, SIAH1, SIPA1L2, SLC16A1, SLC1A5, SLC25A33, SLC25A36, SLC31A1, SLC3A2, SLC45A3, SLC7A11, SLC7A2, SMAD1, SMAD9, SMIM14, SMIM29, SMN1, SNHG32, SPATA18, SPIRE1, ST6GALNAC1, STC2, STK39, STK40, SVIL,
TBC1D1, TCEA1, TLCD2, TMEM8B, TMPRSS2, TNFAIP8, TNFRSF10B, TPD52L1, TRIB3, TRIP10, TSKU, TTC39B, TUBE1, UAP1, VAT1, VEGFA, WARS1, WSB2, XPC, XPOT, ZBTB10, ZBTB16, ZFAND1, ZFAND3, ZMAT3

Down-regulated or lower (250):
ACKR3, ACP3, AHSA1, AIDA, ALDH1B1, ALG1, ALG3, AMOTL1, ANAPC7, ANTXR1, ASF1B, ATL3, ATP11A, ATP1B1, BARD1, BCHE, BCLAF1, BMX, BPHL, BRCA1, BRCA2, CALD1, CAMK2N1, CCAR1, CCDC138,
CCND1, CCNE2, CCT2, CCT3, CCT6A, CDC45, CDC6, CDC7, CDH26, CEP78, CITED2, CLN6, CLSPN, COA7, COBL, COL5A2, CPSF6, CSTF3, CTPS1, CYB561A3, CYREN, DCAF6, DCTPP1, DDC, DDX18,
DGAT2, DGCR8, DHFR, DHX29, DHX9, DKC1, DNAJA1, DNAJC11, DNMT1, DPP3, DSEL, DUXAP9, DYNLL1, E2F1, EIF3B, ENO1, EPHA7, ESCO2, EWSR1, FADS2, FAM111B, FAM13A, FAM13B, FANCI, FASTKD5,
FBXO9, FEN1, FIGNL1, FTSJ3, FUBP1, FUS, FZD3, G3BP1, GASK1B, GEMIN4, GINS1, GINS4, GMNN, GPATCH4, GRB10, GTF2H2C, GTF2I, GUSBP1, HACL1, HEATR3, HELLS, HEXIM1, HMGCS2, HMGN2P46, HNRNPAB,
HNRNPH2, HNRNPM, HSPA1B, HSPH1, IL1RN, IPO4, KDM6A, KLHL1, KNOP1, LARS2, LDHA, LETM1, LGALS8, LMNB1, LRBA, LRRN1, MANEA, MARCKSL1, MAST4, MCM10, MCM2, MCM3, MCM4, MCM5, MCM6,
MCM7, MIPEP, MPDU1, MTARC1, MYBBP1A, NAIP, NAPEPLD, NARF, NASP, NAT10, NCOA5, NDUFAF4, NEK6, NET1, NETO1, NETO2, NFRKB, NME1, NOC2L, NOL11, NOP2, NOP56, NOP58, NRIP1, NRP1,
NUCLEOLIN, OAS3, OCLN, OPRK1, PARP1, PCDH11X, PCDH11Y, PCNA, PEG3, PFAS, PIGW, PIK3R1, PIK3R3, PKM, PLCB4, PLK2, POLA1, POLA2, POLD2, POLR3H, PPIF, PPIL1, PPP1R10, PRKD1, PRMT5,
PSME3, PUS7, PYCR3, RBL1, RBM12, RBM8A, RBMX, RCAN3, RDH10, RFWD3, RFX3, RIMKLA, RIMS1, RIPOR2, RLN1, RP11-124L9.2, RRM2, RRS1, RTL6, RUVBL1, SCFD2, SF1, SFPQ, SLC12A2, SLC22A10,
SLC37A3, SLC44A1, SLC4A4, SLC7A6, SLITRK3, SMARCAD1, SMPDL3B, SPTLC3, SRPK1, SRRT, SRSF1, SRSF2, SRSF3, SRSF6, SRSF7, STIP1, STXBP5L, SYNCRIP, SYT4, TARS3, TCF19, TFRC, TIMM21, TK1, TLL1,
TMEM181, TMEM184C, TNFRSF10D, TNFRSF19, TPI1, TRA2A, TRA2B, TSR1, TUBA1A, TUBA4A, TUBB4A, TUBB4B, U2AF2, UGT2B10, UGT2B11, UGT2B15, UGT2B17, UHRF1, URB2, UTP20, WDHD1, WDR3, XRCC2, ZBTB43, ZWINT

Gene list: Androgen Imtppe Jj 450 GSE115395 3
Study: GSE115395
